Gene set: CPC014 HCC515 6H-BRD-K10906552-10.0
Species: Homo sapiens
Database: Enrichr library LINCS L1000 Chem Pert
Set type: genes differentially expressed after treatment with a drug or compound
Resource: https://clue.io/

Up-regulated or higher (46):
ADAM18, APOOL, ARHGAP25, ARHGEF6, ARTN, ATP6V1E1, BAZ2A, BSPRY, CDC6, CDH6, CEACAM5, CENPC, CENPN, CORO1A, DEXI, DHRS2, DTL, DYRK1B, EDA, EML3, ERG, FBXW10B, G6PC2, GAS2, GORASP2,
HSPH1, HYOU1, IGHM, ITGB3, KCNK10, KRT31, MAP2K2, MAP2K7, MELK, MTMR7, MYO1F, NPM1, NREP, NTRK2, PHGDH, PIP4K2C, PPP1R17, PTK2B, SMG7-AS1, STIMATE, ZNF586

Down-regulated or lower (44):
EFCAB11 ZNF768 DMWD HEMK1 GSTZ1 FAT1 GORASP2 ZNF783 ARHGAP33 MLEC KRIT1 SYNE2 CAPN1 BNC2 BGN CAPG GNL3L ABCA6 ENDOU ADAMTS7 AGL GJD2 MYL4 COLGALT2 RAC2
LRP10 ATF2 PRAF2 SLC25A46 LILRB3 BMP10 DICER1 CHST3 GPR65 EPAS1 AMDHD2 CCNB1 ZYX ZSCAN12 HBB WASHC3 ZNHIT2 PFKL EPHA3
